Organism: Rattus norvegicus
Source: Enrichr library Drug Perturbations from GEO 2014
Set type: genes differentially expressed after treatment with a drug or compound
Resource: http://www.ncbi.nlm.nih.gov/geo/

Up-regulated or higher (818):
Abca1, Abca8, Abca8a, Abcb1a, Abcb9, Abcc2, Abcg2, Abcg5, Abcg8, Abhd2, Abhd3, Abi3bp, Acaa2, Acat2, Ackr3, Acox1, Acox2, Acsl3, Acsl5, Acta2, Actg1, Adam11, Adamts9, Adap2, Adck5,
Add3, Adgre1, Adgrl2, Adh1c, Adh7, Adipor2, Afap1l2, Ahsp, Aif1, Akap12, Akr1d1, Akr7a3, Alad, Aldh1a1, Aldh1b1, Alox15, Anpep, Anxa1, Anxa2, Anxa3, Aox1, Ap1s2, Ap3s1, Aqp8, Aqp9,
Arhgdib, Arpc1b, Asap1, Aspm, Asrgl1, Atat1, Atg16l2, Atp11a, Atp2b2, Atp8b1, Atrnl1, Avpr1a, Bcl2a1, Bcl7c, Bcor, Bdh1, Bid, Bin2, Bmf, Bmp2, C1r, C1s, C2, C8a, C9,
Ca2, Ca3, Cacybp, Camk2d, Ca8, Carhsp1, Cask, Casp3, Cav2, Cavin3, Ccdc80, Ccl24, Ccl27, Ccl5, Ccl6, Ccl9, Ccna2, Ccnb1, Ccnb2, Ccnd1, Ccnd2, Ccni, Ccser2, Cd14, Cd200,
Cd36, Cd37, Cd38, Cd48, Cd53, Cd5l, Cd7, Cd74, Cd79b, Cd82, Cd83, Cd93, Cdc20, Cdc42ep3, Cdca3, Cdk1, Cdk2ap2, Cdkn3, Cela1, Cenpk, Cep70, Cept1, Ces1c, Ces1d, Ces1e,
Ces1f, Cfap36, Cfhr1, Cfp, Cgn, Chac2, Chek1, Chka, Cib2, Cimap1b, Cish, Cit, Ckap2, Ckb, Cldn2, Cldn3, Clec4a, Clec4a3, Clec9a, Cmip, Cmtm2a, Cmtm3, Cmya5, Cnn3, Cnot6,
Cnot6l, Col14a1, Col1a1, Col1a2, Col27a1, Col3a1, Col4a5, Col5a2, Colec12, Copg2, Coq6, Coq8a, Coro1a, Cotl1, Cpa3, Cpn1, Cpne8, Crebzf, Crim1, Crip1, Crip2, Crisp2, Crot, Cry2, Crybg2,
Cryl1, Crym, Csad, Cspp1, Csrp1, Ctla2a, Ctps2, Ctsc, Ctse, Cul2, Cxcl12, Cxcl13, Cxcl9, Cyba, Cybb, Cyp26b1, Cyp2a2, Cyp2b2, Cyp2c12, Cyp2c22, Cyp2c23, Cyp2c6, Cyp39a1, Cyp4a3, Cyp51,
Dab2, Dap, Dapk1, Ddc, Ddhd1, Defa5, Depdc7, Dhcr7, Dkk2, Dnajc12, Dpt, Dpysl2, Dram2, Dsc2, Dusp6, Dynlt3, Dyrk2, Echdc1, Ect2, Eepd1, Efna1, Egfr, Ehhadh, Elovl5, Emb,
Emcn, Enpep, Enpp2, Entpd5, Epha4, Ephx1, Eps15, Erh, Eri2, Erlec1, Erlin1, Ets1, Eva1a, Evi2a, Evl, Extl1, Fabp1, Fabp12, Fabp6, Fabp7, Fads1, Fads2, Fas, Fbln5, Fcmr,
Fcna, Fcrla, Fdft1, Fdps, Fdx1, Fga, Fgl2, Fgr, Filip1l, Fkbp8, Flna, Flvcr2, Foxa2, Fstl1, Fubp3, Fxyd5, Fxyd6, Gadd45a, Gadd45g, Galt, Gas5, Gas6, Gask1b, Gatm, Gclc,
Gclm, Gde1, Gdpd1, Gemin6, Gemin8, Gen1, Ghr, Glul, Gm2a, Gmcl1, Gna14, Gpam, Gpsm2, Gpx1, Gramd1c, Grhpr, Gsg1, Gsta3, Gsta4, Gsta5, Gstm2, Gstm3, Gstm5, Gstm7, Gstt1,
Gstt2, Gucy1b2, Gulo, Gyg1, Hacd1, Hacd2, Hamp, Hells, Hemgn, Hes6, Hhex, Hmcn1, Hmgb1, Hmgb1-ps33, Hmgb2, Hmgcs1, Hmgn3, Hnrnpd, Hsd11b2, Hsd17b6, Hsp90aa1, Hspa8, Hspb9, Icam2, Id2,
Idi1, Ier5, Igf1, Igfals, Igsf10, Il13ra1, Il18bp, Il1a, Il1b, Il2rg, Il33, Inmt, Insig2, Ints6l, Irf1, Irs3, Irx1, Itgal, Itgb2, Jak1, Jchain, Kank2, Kcnj8, Kif11, Kif20a,
Klkb1, Klrg1, Kmo, Kng1, Kng2, Knstrn, Krt10, Krt19, Kxd1, Lactb2, Lap3, Lasp1, Lbh, Lcmt1, Lcp1, Ldb2, Lect2, Lgals1, Lhfpl2, Limd2, Lims1, Lims2, Lin7a, Lipa, Litaf,
Lix1l, Lmnb1, Fam229b, Iglc1, Ighv, Dhx29, LOC100362824, C2h1orf162, LOC100363606, LOC100363671, LOC100363700, LOC100366119, LOC100910406, LOC100910776, LOC100912222, LOC100913007, Ighvl1, LOC366772, Itih2, Cep128, LOC501038, LOC641523, Mgam, Rup2l1, Fam167b,
LOC683399, LOC683844, LOC685020, Gbp7, Akap19, Smlr1, Islr, Stambpl1, Mbtd1, Stmp1, Fam237a, Oaz2, Lonp2, Lox, Loxl2, Lpcat3, Lrat, Lrrc8d, Lsp1, Ltb, Ltc4s, Lum, Ly86, Lyst, Lyz2,
Mab21l3, Maged1, Magi3, Man1a2, Map3k1, Map4k4, Mapk9, Marcks, Marcksl1, Mbl2, Mcm4, Mcm6, Mcpt10, Mcpt1, Mcpt8l2, Mex3b, Mfap4, Mfhas1, Ifgga2l1, Mif, Mims2, Mix23, Mki67, Mkln1, Mmp14,
Mmp2, Mospd3, Mrpl14, Ms4a1, Msi2, Msmo1, Msn, Mtpn, Mvd, Myc, Mycbp2, Myh10, Myh9, Myl9, Nacc2, Nadk2, Nasp, Nat8, Ndst1, Nectin2, Nectin3, Nedd9, Nek5, Net1, Nfe2,
Nfe2l2, Nfil3, Nfix, Nherf1, Ninj1, Nit2, Nmral1, Notch2, Nox4, Npl, Npm1, Ca1, Nr3c1, Nrip1, Nrp1, Nt5e, Nusap1, Oat, Oaz3, Odf1, Ogn, Olfml3, Onecut1, Opn3,
Osbpl11, Osgin1, Oxct1, P2ry1, Palmd, Papss2, Paqr9, Pbsn, Pcdh18, Pcdha11, Pclaf, Pcm1, Pctp, Pde3b, Pde4b, Pde7a, Pdia5, Pdk4, Pdlim1, Pea15, Pecr, Per2, Pgpep1, Pgrmc2, Phlda3,
Phldb2, Pilra, Pip4k2a, Pkm, Pla2g2a, Pla2g4a, Plaat1, Plaat3, Plbd1, Plcxd2, Pld1, Pld4, Plek, Plekhb1, Plk2, Pls3, Pltp, Pnpla3, Poglut3, Pou2af1, Pou2f1, Pparg, Ppat, Ppdpf, Ppfibp2,
Ppm1k, Ppp2r1b, Ppp2r2b, Ppp2r5a, Praf2, Prc1, Prf1, Prg2, Prim1, Prkcb, Prlr, Prm1, Prmt1, Prnp, Procr, Prrc2c, Prtfdc1, Np4, Prune2, Psip1, Psmb10, Pspc1, Ptger3, Ptp4a3, Ptpn18,
Ptprc, Ptprf, Ptprj, Ptprm, Pttg1, Pxdn, Pxylp1, Pycard, R3hdm2, Rab32, Rab38, Rabep1, Rac2, Rad51, Rap2c, Rasgrp2, Ratnp-3b, Rbl1, Rbm12b, Rbm3, Rbm4b, Rbms3, Rcan1, Rcan2, Rdh10,
Rdh11, Rdh5, Reg3b, Retsat, Rev3l, Rfx4, Tmbim7, Gstp3, Rbm26, Dipk2a, Elapor1, RGD1559600, Kif28, Sult1c2al1, Fmnl2, Serpinb9b, RGD1564318, Cfhr4, Dhrs7, C20h6orf89, Rgl1, Rgn, Rgs10, Rgs2, Rgs3,
Ripk4, Ripply1, Rmdn2, Rnase4, Rnd3, Rnf125, Rnf128, Rnf141, Rpa3, Rpn1, Rprm, Rps4x-ps13, Rrm2, RT1-Ba, RT1-Bb, RT1-Da, RT1-Db1, Rtn4, Rtn4rl1, Rwdd3, S100a11, S100a4, S100a8, S100a9, Sc5d,
Sccpdh, Scd, Scly, Sec22a, Secisbp2l, Senp5, Serpina6, Serpina7, Serpinb1a, Serpinb9, Serpine2, Serpinh1, Sez6, Sfpq, Sgf29, Sgk1, Sgk2, Sh3bgrl, Sh3bgrl3, Sh3yl1, Shank2, Shisa3, Sigmar1, Sik2, Skp2,
Slc10a2, Slc13a3, Slc13a4, Slc16a1, Slc17a1, Slc17a2, Slc17a3, Slc19a2, Slc1a3, Slc22a23, Slc22a4, Slc23a1, Slc25a16, Slc25a23, Slc25a30, Slc25a37, Slc27a5, Slc29a1, Slc34a2, Slc43a2, Slc4a1, Slc5a3, Slc9a6, SLCO1A2, Slpi,
Smagp, Smc2, Smc6, Smcp, Smoc2, Snrnp25, Snrpg, Snx27, Socs2, Socs6, Sord, Sox4, Sparc, Spata6, Spc25, Spn, Spon2, Sppl2a, Spry1, Srd5a1, Srebf1, Srsf9, Ssx2ip, St3gal5, St3gal6,
Stab1, Stab2, Stac3, Stard4, Stbd1, Stc1, Steap3, Stk10, Stmn1, Ston2, Stx2, Sult1c2, Sult1c2a, Sult1c3, Sult1e1, Sybu, Synm, Tagln, Tatdn3, Tbc1d31, Tbc1d9, Tc2n, Tceal1, Tcf7, Tcf7l2,
Tent2, Tex2, Tgfbi, Tgm2, Tgs1, Tifab, Timeless, Tjp1, Tm4sf4, Tm7sf2, Tmcc3, Tmem135, Tmem176a, Tmem47, Tmem87b, Tmem9, Tmsb10, Tmsb4x, Tmtc4, Tnfaip2, Tnfrsf11b, Tnfrsf14, Tnfrsf1b, Tnp1, Tnp2,
Top2a, Tpm1, Tpm2, Tpst1, Tcrb, Trim59, Tsc22d1, Tspan13, Tspan3, Tspan8, Tstd3, Ttc13, Ttc3, Tubb5, Tubb4b, Tyrobp, Ubd, Ube2c, Ube2n, Ubr1, Ubxn8, Ucp2, Ugp2, Ugt2b34, Unc119,
Slc22a28, Slc22a30, Vasp, Vim, Vopp1, Vps37b, Vps52, Wdr70, Wfdc2, Wipf1, Xiap, Xpnpep2, Zeb2, Zfhx3, Zfp385b, Zfp68, Zmym4, Znrf2, Zswim6

Down-regulated or lower (823):
A2m Aass Abat Abcb10 Abhd1 Abhd14a Ablim3 Acaca Acads Acer2 Acmsd Aco2 Acot12 Acot13 Acp2 Acp3 Acsf2 Acy3 Adamts1 Adamtsl2 Adar Adcyap1r1 Adgrf5 Adk Aen
Aff4 Agrn Agt Agtpbp1 Agtrap Agxt Ahcy Aig1 Akr1c19 Alg2 Amd1 Amigo3 Amotl2 Angptl4 Ank3 Ankh Ankrd13b Ankrd33b Anxa8 Aoc1 Aoc3 Ap2a2 Ap3m2 Apbb3 Apoa1
Apol9a Apoo Aqp11 Arfgap3 Arfip1 Arg1 Arl4a Arl8b Arrdc2 Arsb As3mt Asns Aspa Nat8f3 Ass1 Atf3 Atf5 Atp1b1 Atp5f1d Atp5mc1 Atp5mk Atp5pb Atp6v0e1 B4galnt1 Baiap2
Baiap2l1 Bbox1 Bbs9 Bckdk Bcl6 Bcl6b Bet1l Bhlha15 Bhmt Birc3 Bnip3 Brd4 Bri3 Bst2 Btg1 C2cd2l Ca12 Ca5a Ccdc112 Ccdc17 Ccdc6 Ccn2 Ccn3 Cd63 Cdc23
Cdc42ep4 Cdc50a Cdhr2 Cdkn1a Cebpb Cemip2 Cep152 Cert1 Cfap20 Cflar Cgref1 Chn2 Chpt1 Chrng Cidea Cidec Cited4 Clca5 Cldn1 Clec14a Cln5 Clybl Cmpk2 Coa7 Coasy
Col4a1 Coq10b Coq9 Coro7 Cox11 Cox5b Cox7a2 Cox8a Cpped1 Cps1 Cpt1a Cpt2 Crat Crebl2 Crot Csnk1d Csnk2a1 Ctss Cxcl10 Cxcl14 Cyb5b Cyc1 Cyp17a1 Cyp1a1 Cyp27a1
Cyp2d4 Cyp2j3 Cyp3a18 Cyp3a23-3a1 Cyp3a9 Cyp4a8 Cyp4f4 Cyria Dao Dbt Dcaf13 Dcn Ddah1 Ddb2 Depdc5 Dexi Dhcr24 Dhdds Dhrs1 Dhx32 Dhx58 Diaph3 Dmbt1 Dnaja3 Dnajb9
Dnase2b Dnm2 Dock11 Dop1b Dpp6 Dpyd Dtx3l Dtx4 Dusp1 Dusp22 Ech1 Edc3 Edem1 Efhc2 Eif2ak2 Eif4ebp1 Eif4ebp2 Eif4ebp3 Ell2 Elovl6 En2 Enc1 Endog Eno1 Enpp4
Epha2 Ephx2 Eps8l2 Errfi1 Esm1 Esrra Etfrf1 Ethe1 Etv3 Eva1c Ext1 Fabp2 Fam114a1 Fam220a Fasn Fbrsl1 Fbxo31 Fem1a Fem1c Fen1 Fer1l5 Fgd1 Fgf21 Fgfr3 Fggy
Fitm2 Fkbp11 Fkbp5 Fkbpl Flad1 Fmo2 Fmo3 Fmo4 Fn3k Fndc3b Fnip2 Fosl2 Foxa1 Foxo1 Frrs1 Frzb Fstl3 Ftcd Fuom Fzd7 Fzd8 G6pc1 Gatad2b Gbx2 Gca
Gcgr Gfm1 Ghrhr Gimap4 Gja4 Glrx Glud1 Gmppb Gnmt Gnpat Golim4 Golph3l Golt1a Got1 Gpatch4 Gpd1l Gpi Gpnmb Gpr146 Gpt Gpt2 Gria3 Gskip Gstk1 Gtpbp6
Gucy2c Gys2 Gzmb HIST2H2AA3 H6pd Hacl1 Hdhd2 Helq Herc6 Herpud1 Hes1 Hey1 Hgd Hm13 Hmg20a Hmgcs2 Hps4 Hps6 Hrk Hsd17b12 Hsd17b13 Hsd17b7 Hspa13 Hspa1a Hspa1b
Hspa9 Hspd1 Hycc2 Hykk Ica1 Idh2 Idh3g Ier2 Ifi27 Ifi44 Ifi44l Ifih1 Ifit2 Ifit3 Ifrd1 Igf2bp3 Igfbp1 Igfbp6 Igfl3 Igtp Il17re Il1r1 Il6r Il6st Insig1
Ip6k2 Irak3 Irf7 Irf9 Irgm Irgq Isg15 Itga7 Itpr1 Jade1 Jund Kcnn2 Kdsr Glyatl2 Kgd4 Kifc2 Klc4 Klf10 Klf11 Klf13 Klf15 Klf9 Klhl25 Krtcap3 Kynu
Ldb3 Lenep Leng1 Lgals3bp Lgals9 Lgalsl Lima1 Limk2 Lipe Lmo4 Lmod2 LOC100125371 LOC100360671 Fnip1 Peg3 LOC100363782 LOC100363863 RT1-CE15 LOC100365070 LOC100366216 LOC100909952 LOC100910424 LOC100910561 Rpl26l1 LOC100911627
LOC100912602 Wfdc21 Albfm1 Ticam1 LOC498525 LOC500013 Depp1 Irf2bp2 Samd9l LOC680687 Dstl1 Proser2 Tcim Mup18 LOC687609 Znf750 Cox6b1 C1h19orf12 Them7 Faxdc2 Lrrc20 Lrrc71 Lrrfip1 Lss
Ly6c Ly6e Lyrm1 Mafb Map1lc3b Map2k6 Mapk1ip1l Mapk6 Mapk8 Mapre2 Marcks Masp2 Mast1 Mast3 Mat1a Mblac1 Mbnl2 Mboat1 Mcee Mcm10 Mdh1 Mdh2 Med27 Mfsd2a Mgarp
Mgat2 Miga2 Mitd1 Mknk2 Mlc1 Mlx Mospd1 Mpeg1 Mppe1 Mrap Mrps18b Ms4a6a Ms4a6b Msl3l2 Mt1a Mt2 Mtmr7 Mtss1 Mul1 Mup5 Mx1 Mx2 Myo1b Myom1 N4bp2l1
Nampt Nat2 Nat8b Ncald Ncoa4 Ndufa5 Ndufaf7 Ndufb3 Ndufb5 Ndufb9 Ndufc1 Ndufs1 Ndufs2 Ndufs3 Ndufs7 Ndufv1 Ndufv2 Ndufv3 Necap1 Neu2 Neu3 Nfia Nfkbia Nfkbiz Nkiras1
Nmrk1 Nnmt Noct Npy Nqo1 Nr0b2 Nr1d2 Nr1i2 Nr1i3 Nr5a2 Nrbf2 Nucks1 Nudt19 Nxpe4 Oas1a Oas1i Oasl Obp1f Odad4 Odf2l Ogdh Ogfr Omd Orm1 Os9
Osbpl1a Nupr1 Pald1 Paqr6 Pard6g Park7 Parp10 Parp9 Pbld1 Pcca Pcdh20 Pck1 Pcp4l1 Pcsk5 Pcsk6 Pcyt1a Pde4dip Pde8a Pdgfrb Pdhb Pdhx Pdk1 Pdlim2 Per1 Pex11a
Pfkfb1 Phf11 Phgdh Phyh Pim3 Pip4p2 Pitrm1 Pla2g12a Pla2g15 Plekha6 Plekhh1 Plin3 Plin5 Pmm1 Pnpla2 Pnpla7 Pnpt1 Pold2 Polr3d Polrmt Pop1 Por Ppcs Ppl Ppm1b
Ppm1l Ppp1r3c Pptc7 Preb Prkaa2 Prkar2a Prlh Prodh1 Prom1 Proser1 Prp2l1 Prss32 Prxl2b Psmd9 Ptdss2 Ptgis Ptpn14 Ptprg Ptprr Ptrh2 Pum2 Pvr Pxmp4 Rab17 Rab30
Rab6a Rabgef1 Rabl3 Ramp3 Ranbp10 Rapgef4 Rasd2 Rasgrp3 Rbm48 Rbp7 Rdh16 Reep5 Reep6 Retreg1 Atg2b Cemip Spmip11 Cdpf1 Rab3gap1 Riox1 Inf2 C5l1 Slc35f6 Cipc Bkgd
Prxl2a Tango2 Inhca Adissp C1h11orf24 Fbxl17l1 Spring1 Samd9 Fbxo27 C5h1orf50 Heatr4 Meg3 Dnph1 Rgs5 Rhbdd2 Rhobtb3 Rig1 Rimkla Rln1 Rnd1 Rnf126 Rnf213 Rnf31 Rnf39 Rnf8
Rsad2 RT1-A3 RT1-CE12 RT1-DMa Rt1-ec2 RT1-N2 RT1-N3 RT1-S3 RT1-T24-3 RT1-T24-4 Rtn4ip1 Rtp4 Sall1 Sardh Sbk1 Scpep1 Scrn2 Sdc4 Sdhb Sdhd Sds Sdsl Sec22b Sec23a Sec23b
Selenos Sephs2 Serpina3n Serpinb3 Setbp1 Sfpq Sgcb Sgf29 Sgtb Sh3bp5 Shld2 Skp1 Slain2 Slc12a3 Slc13a5 Slc16a10 Slc1a6 Slc20a1 Slc22a25 Slc23a3 Slc25a10 Slc25a22 Slc25a25 Slc25a28 Slc25a29
Slc25a33 Slc26a8 Slc28a2 Slc2a5 Slc30a3 Slc30a9 Slc35e4 Slc35c2 Slc37a4 Slc38a2 Slc3a1 Slc41a3 Slc45a3 Slc49a4 Slc5a11 Slc6a9 Slc7a2 Slfn3 Slfn2 Smarcd2 Snx10 Snx11 Sox17 Sp110 Spats2l
Spg7 SPINK3 Spock2 Sptbn4 Sqor Srpk2 Ssh3 St8sia1 Stap2 Stat3 Stat4 Suclg1 Sulf2 Sult1a1 Sult1b1 Sult2a6 Sult2b1 Swt1 Syne1 Synrg Taldo1 Tap1 Tat Tax1bp1 Tbc1d8
Tbkbp1 Tdo2 Tec Tent5c Tf Tfrc Tgoln2 Thbs4 Thrsp Timm10b Timm21 Timp1 Timp3 Tkfc Tm6sf2 Tmem14c Tmem164 Tmem170a Tmem38a Tmem38b Tmem39a Tmem41a Tmem50b Tmem69 Tmem86a
Tmod2 Tnk2 Tnks2 Tnnc2 Tns1 Tob2 Topbp1 Tor3a Tp53i13 Tp53inp1 Trabd Trib3 Trim14 Trim21 Trim25 Trim45 Trmt1l Trmt61a Trpm4 Trpv5 Tsc22d3 Tspan31 Tspyl4 Tsr1 Ttpal
Uap1 Uba5 Uba7 Ubap1 Ube2g2 Ube2l6 Ugt2a1 Ugt2b Ulk1 Umps Unc5b Uox Upp1 Uqcr11 Uqcrb Uqcrc1 Uqcrc2 Uqcrfs1 Uqcrh Usp18 Usp2 Usp39 Usp46 Vamp7 Vipr1
Vmp1 Vwa8 Wasl Wdpcp Wdr45 Wfdc3 Wfs1 Wnt11 Wwp1 Xk Xpot Xrcc1 Zap70 Zbp1 Zbtb10 Zbtb39 Zbtb48 Zbtb8a Zfp142 Zfp189 Zfp212 Zfp354a Zfp36 ZFP446-PS1

Set: dexamethasone rattus norvegicus gpl1355 gse29912 chdir
Study: GSE29912
